Organism: Homo sapiens
Source: Enrichr library LINCS L1000 Chem Pert
Set type: genes differentially expressed after treatment with a drug or compound
Resource: https://clue.io/

Up-regulated or higher (148):
- ADD3 (adducin 3)
- ADH5 (alcohol dehydrogenase 5 (class III), chi polypeptide)
- AHCYL2 (adenosylhomocysteinase like 2)
- AKR1C2 (aldo-keto reductase family 1 member C2)
- AKR1C3 (aldo-keto reductase family 1 member C3)
- ALDH7A1 (aldehyde dehydrogenase 7 family member A1)
- ANGEL2 (angel homolog 2)
- ANGPTL2 (angiopoietin like 2)
- ANKRA2 (ankyrin repeat family A member 2)
- AP1S1 (adaptor related protein complex 1 subunit sigma 1)
- AP1S2 (adaptor related protein complex 1 subunit sigma 2)
- AP2B1 (adaptor related protein complex 2 subunit beta 1)
- APBB2 (amyloid beta precursor protein binding family B member 2)
- APOC1 (apolipoprotein C1)
- APOE (apolipoprotein E)
- AQP4 (aquaporin 4)
- ARHGAP19 (Rho GTPase activating protein 19)
- ARHGAP22 (Rho GTPase activating protein 22)
- ARHGAP28 (Rho GTPase activating protein 28)
- ARRB2 (arrestin beta 2)
- ASIP (agouti signaling protein)
- ATG12 (autophagy related 12)
- BBIP1 (BBSome interacting protein 1)
- BIN3-IT1 (BIN3 intronic transcript 1)
- C11orf71 (chromosome 11 open reading frame 71)
- C2CD2L (C2CD2 like)
- C5 (complement C5)
- CA12 (carbonic anhydrase 12)
- CA5BP1 (carbonic anhydrase 5B pseudogene 1)
- CACNA1D (calcium voltage-gated channel subunit alpha1 D)
- CACNA1F (calcium voltage-gated channel subunit alpha1 F)
- CACNB2 (calcium voltage-gated channel auxiliary subunit beta 2)
- CACNG4 (calcium voltage-gated channel auxiliary subunit gamma 4)
- CALCRL (calcitonin receptor like receptor)
- CAPN9 (calpain 9)
- CCDC144A (coiled-coil domain containing 144A)
- CCKBR (cholecystokinin B receptor)
- CCNA1 (cyclin A1)
- CCND1 (cyclin D1)
- CCND2 (cyclin D2)
- CCT8L2 (chaperonin containing TCP1 subunit 8 like 2)
- CD4 (CD4 molecule)
- CD8B (CD8 subunit beta)
- CDKN2A (cyclin dependent kinase inhibitor 2A)
- CEP85 (centrosomal protein 85)
- CHRDL1 (chordin like 1)
- CIB2 (calcium and integrin binding family member 2)
- CLCN7 (Cl-/H+ antiporter 7)
- CMAS (cytidine monophosphate N-acetylneuraminic acid synthetase)
- COCH (cochlin)
- COL18A1 (collagen type XVIII alpha 1 chain)
- COL1A1 (collagen type I alpha 1 chain)
- COPS7B (COP9 signalosome subunit 7B)
- COPS8 (COP9 signalosome subunit 8)
- COPZ2 (coat protein complex I subunit zeta 2)
- CORO1A (coronin 1A)
- CRISP1 (cysteine rich secretory protein 1)
- CTNNA1 (catenin alpha 1)
- CTRB2 (chymotrypsinogen B2)
- CXCL3 (C-X-C motif chemokine ligand 3)
- CYP2A6 (cytochrome P450 family 2 subfamily A member 6)
- CYP2E1 (cytochrome P450 family 2 subfamily E member 1)
- DAPK1 (death associated protein kinase 1)
- DHRS12 (dehydrogenase/reductase 12)
- DNAH3 (dynein axonemal heavy chain 3)
- DNMT3L (DNA methyltransferase 3 like)
- DPY19L4 (dpy-19 like 4)
- DR1 (down-regulator of transcription 1)
- DRD1 (dopamine receptor D1)
- ELK1 (ETS transcription factor ELK1)
- EMG1 (EMG1 N1-specific pseudouridine methyltransferase)
- ERBB3 (erb-b2 receptor tyrosine kinase 3)
- EXOC7 (exocyst complex component 7)
- FBXL14 (F-box and leucine rich repeat protein 14)
- FBXO24 (F-box protein 24)
- FCGR2C (Fc gamma receptor IIc (gene/pseudogene))
- FZD4 (frizzled class receptor 4)
- GADD45A (growth arrest and DNA damage inducible alpha)
- GBE1 (1,4-alpha-glucan branching enzyme 1)
- GLRX (glutaredoxin)
- GNAI3 (G protein subunit alpha i3)
- GNB5 (G protein subunit beta 5)
- GOLGA1 (golgin A1)
- GRK6 (G protein-coupled receptor kinase 6)
- GRM1 (glutamate metabotropic receptor 1)
- GRWD1 (glutamate rich WD repeat containing 1)
- GTF2E2 (general transcription factor IIE subunit 2)
- GYPA (glycophorin A (MNS blood group))
- GYS1 (glycogen synthase 1)
- H2AZ2 (H2A.Z variant histone 2)
- HEG1 (heart development protein with EGF like domains 1)
- HIGD1B (HIG1 hypoxia inducible domain family member 1B)
- HOMER3 (homer scaffold protein 3)
- HSPH1 (heat shock protein family H (Hsp110) member 1)
- IGHM (immunoglobulin heavy constant mu)
- ISOC1 (isochorismatase domain containing 1)
- ITGB3 (integrin subunit beta 3)
- JMJD7 (jumonji domain containing 7)
- KIF18B (kinesin family member 18B)
- KLHL35 (kelch like family member 35)
- KSR1 (kinase suppressor of ras 1)
- LAMA3 (laminin subunit alpha 3)
- LILRA6 (leukocyte immunoglobulin like receptor A6)
- MAPKAPK5 (MAPK activated protein kinase 5)
- MEIS3P1 (Meis homeobox 3 pseudogene 1)
- MELK (maternal embryonic leucine zipper kinase)
- MSX1 (msh homeobox 1)
- MTERF3 (mitochondrial transcription termination factor 3)
- MTMR7 (myotubularin related protein 7)
- NAXD (NAD(P)HX dehydratase)
- NOTCH1 (notch receptor 1)
- NPAS2 (neuronal PAS domain protein 2)
- NPEPL1 (aminopeptidase like 1)
- NR2F6 (nuclear receptor subfamily 2 group F member 6)
- NR3C1 (nuclear receptor subfamily 3 group C member 1)
- NUP188 (nucleoporin 188)
- PAGR1 (PAXIP1 associated glutamate rich protein 1)
- PKLR (pyruvate kinase L/R)
- PLS1 (plastin 1)
- PMPCA (peptidase, mitochondrial processing subunit alpha)
- PNLIPRP2 (pancreatic lipase related protein 2 (gene/pseudogene))
- POGLUT2 (protein O-glucosyltransferase 2)
- PROS1 (protein S)
- PSEN1 (presenilin 1)
- PTK2B (protein tyrosine kinase 2 beta)
- PTMA (prothymosin alpha)
- RARB (retinoic acid receptor beta)
- REEP4 (receptor accessory protein 4)
- RIPOR1 (RHO family interacting cell polarization regulator 1)
- RPA1 (replication protein A1)
- RREB1 (ras responsive element binding protein 1)
- RSU1 (Ras suppressor protein 1)
- SKIC2 (SKI2 subunit of superkiller complex)
- SLC1A4 (solute carrier family 1 member 4)
- ST3GAL6 (ST3 beta-galactoside alpha-2,3-sialyltransferase 6)
- TAF7L (TATA-box binding protein associated factor 7 like)
- TEDC2 (tubulin epsilon and delta complex 2)
- TEF (TEF transcription factor, PAR bZIP family member)
- TGFB2 (transforming growth factor beta 2)
- TMEM97 (transmembrane protein 97)
- UBE2C (ubiquitin conjugating enzyme E2 C)
- VCAM1 (vascular cell adhesion molecule 1)
- WNT7A (Wnt family member 7A)
- WSB2 (WD repeat and SOCS box containing 2)
- ZNF132 (zinc finger protein 132)
- ZNF451 (zinc finger protein 451)
- ZNF512B (zinc finger protein 512B)
- ZNF586 (zinc finger protein 586)

Down-regulated or lower (81):
- AASDHPPT (aminoadipate-semialdehyde dehydrogenase-phosphopantetheinyl transferase)
- ACTR5 (actin related protein 5)
- ADD3 (adducin 3)
- ADSL (adenylosuccinate lyase)
- AGER (advanced glycosylation end-product specific receptor)
- AIMP2 (aminoacyl tRNA synthetase complex interacting multifunctional protein 2)
- ALX3 (ALX homeobox 3)
- AP1M2 (adaptor related protein complex 1 subunit mu 2)
- APOBEC3G (apolipoprotein B mRNA editing enzyme catalytic subunit 3G)
- ARHGAP25 (Rho GTPase activating protein 25)
- ARID4B (AT-rich interaction domain 4B)
- ARIH2 (ariadne RBR E3 ubiquitin protein ligase 2)
- ATG9A (autophagy related 9A)
- ATP9A (ATPase phospholipid transporting 9A)
- AURKA (aurora kinase A)
- BBIP1 (BBSome interacting protein 1)
- BHLHE40 (basic helix-loop-helix family member e40)
- BMP4 (bone morphogenetic protein 4)
- BMP5 (bone morphogenetic protein 5)
- BMP7 (bone morphogenetic protein 7)
- C1orf56 (chromosome 1 open reading frame 56)
- C2CD2 (C2 calcium dependent domain containing 2)
- CADM4 (cell adhesion molecule 4)
- CAMK2B (calcium/calmodulin dependent protein kinase II beta)
- CAMSAP1 (calmodulin regulated spectrin associated protein 1)
- CASP3 (caspase 3)
- CBS (cystathionine beta-synthase)
- CCHCR1 (coiled-coil alpha-helical rod protein 1)
- CDHR1 (cadherin related family member 1)
- CDKN1C (cyclin dependent kinase inhibitor 1C)
- CEP76 (centrosomal protein 76)
- CLDN7 (claudin 7)
- CLEC7A (C-type lectin domain containing 7A)
- CREB3L1 (cAMP responsive element binding protein 3 like 1)
- CROCC (ciliary rootlet coiled-coil, rootletin)
- CSPG5 (chondroitin sulfate proteoglycan 5)
- CYP2A7P1 (cytochrome P450 family 2 subfamily A member 7 pseudogene 1)
- DAXX (death domain associated protein)
- DDX3X (DEAD-box helicase 3 X-linked)
- DEGS1 (delta 4-desaturase, sphingolipid 1)
- DMAC2L (distal membrane arm assembly component 2 like)
- DNAJC4 (DnaJ heat shock protein family (Hsp40) member C4)
- DOCK6 (dedicator of cytokinesis 6)
- ELAVL1 (ELAV like RNA binding protein 1)
- ELF5 (E74 like ETS transcription factor 5)
- ERG28 (ergosterol biosynthesis 28 homolog)
- ERLIN1 (ER lipid raft associated 1)
- EXOSC4 (exosome component 4)
- FGA (fibrinogen alpha chain)
- FXYD7 (FXYD domain containing ion transport regulator 7)
- GAPDH (glyceraldehyde-3-phosphate dehydrogenase)
- GATA2 (GATA binding protein 2)
- GNPDA1 (glucosamine-6-phosphate deaminase 1)
- H3C8 (H3 clustered histone 8)
- HFE (homeostatic iron regulator)
- HLA-DMA (major histocompatibility complex, class II, DM alpha)
- HLF (HLF transcription factor, PAR bZIP family member)
- HLTF (helicase like transcription factor)
- HS6ST1 (heparan sulfate 6-O-sulfotransferase 1)
- IFNA2 (interferon alpha 2)
- INTS15 (integrator complex subunit 15)
- JMJD6 (jumonji domain containing 6, arginine demethylase and lysine hydroxylase)
- KRT4 (keratin 4)
- LINC01565 (long independently transcribed non-coding RNA 1565)
- LPGAT1 (lysophosphatidylglycerol acyltransferase 1)
- LYRM1 (LYR motif containing 1)
- METRN (meteorin, glial cell differentiation regulator)
- NIPSNAP1 (nipsnap homolog 1)
- NUP133 (nucleoporin 133)
- PCM1 (pericentriolar material 1)
- PPP1R13L (protein phosphatase 1 regulatory subunit 13 like)
- PRR15L (proline rich 15 like)
- RECK (reversion inducing cysteine rich protein with kazal motifs)
- RFX5 (regulatory factor X5)
- RPN1 (ribophorin I)
- RUVBL1 (RuvB like AAA ATPase 1)
- SH3BP5 (SH3 domain binding protein 5)
- SMIM2 (small integral membrane protein 2)
- STAT5B (signal transducer and activator of transcription 5B)
- TMCO1 (transmembrane and coiled-coil domains 1)
- UBE2L6 (ubiquitin conjugating enzyme E2 L6)

Gene list: CPC003 PC3 6H-vorinostat-10.0
